Organism: Homo sapiens
Source: Harmonizome dataset LINCS L1000 CMAP Chemical Perturbation Consensus Signatures
Set type: small molecule perturbation
Association: gene-small molecule associations by differential expression of gene following small molecule perturbation
Measurement: gene expression by L1000 assay

Increased expression (297):
LPAR2, PUM1, GSDMB, CABIN1, HDHD5, ALAS1, MMP16, MSTN, SPG7, EZH2, CYLC1, OGDH, TCN2, FASTK, LGR5, NECAP2, PI4KA, SLC35A1, MED1, CWC25, CDK5, IGF2R, DDX23, CCS, PTPRF,
TOP3B, NDUFB2, OPCML, SLC26A10P, GLYR1, EDN3, PRR13, ZSWIM8, GGA3, DGKG, KIRREL1, PIEZO1, SOSTDC1, DCTN2, MYL6, PSMD3, C1QL1, DENND4C, GFOD2, BCO1, LYST, MICAL3, PCDHGB6, BMX, ACADVL,
NRDE2, EIF2B5, ATAT1, OTUB1, KRT20, CLEC4M, MED15, BUB1B, STARD3, CHERP, TTC21B, MIR9-1HG, HAUS5, ESYT1, GALNT11, IL23A, CXCR5, ZNF280A, UBAP2L, RASL10A, MBD4, ANKRD55, ACO1, WLS, ALDH9A1,
DLG3, PRAME, ATP5F1B, ACAP2, CCDC71, USH1C, GALNT12, ITGA5, CD5, SFI1, SPATA6L, DHX38, TAF7, TCF25, TCIRG1, PPP6R3, MATCAP2, PPIL2, SLC2A11, SLC3A1, ARNT2, TNPO3, SLC2A4, MSX1, ERCC3,
GDF11, PROM1, NEU3, LRRC31, TSC2, TAS2R3, HCN4, FHOD1, RHOT2, KCNN3, QSOX1, FGFR1, UBE2L3, CENPT, GRIK2, HSD11B2, UCKL1, TNFRSF25, TP53I11, COX8A, PLP2, TMBIM6, DHX16, SUGP1, PDIA4,
MPHOSPH6, STX4, DSCR4, APP, CD6, UBXN7, NR1H3, ADAMTS6, PAFAH1B1, ICMT, ZNF83, ACIN1, NIT1, HLA-C, LDB1, HIP1R, TMEM132A, PHKA1, GRIA2, FKBP15, HIPK2, USP29, PRKAB1, PLAAT1, ANGPT2,
IFNA14, NXF2, SLC25A1, ZNF573, GMIP, COLEC10, KIR2DL4, FUT9, GRIA1, XCR1, DMWD, FLRT1, RPA2, ESPL1, ZNF682, SLC25A5, FOXL2, OR2B6, IGFBP5, CTDP1, PSMB3, TMEM120B, KAT6A, FGF2, VSTM4,
GPSM3, ASPH, SPO11, IFNA10, ZNF74, STIM1, AVL9, EIF3I, ZFP36, PCDHA3, GAL, UBE2L6, IL17RA, DMPK, POLR2C, ELMO2, NUP205, DEFA5, NRXN3, PRKACB, LUC7L, ZNF507, PHOX2A, TNC, THRA,
CSPG4, MBTPS1, PAX4, NLRP1, CDK20, H2BC17, PRCC, ACO2, BEND5, COL19A1, LCAT, FUS, CHMP1A, BCAN, UTP6, NAA11, LHFPL2, RND2, GSE1, TBCB, IFNA16, POLR2A, CBLN1, CTDNEP1, RBM4,
CEACAM4, HDAC1, TCF7L1, POLR2H, PPP2R5A, IPO13, NINL, SMAD5-AS1, PLXNA3, CSNK1E, TMEM255A, BAALC, MARCO, ZNF492, DRD5, MAPK8IP3, UBE2O, ENAH, ELANE, GGA2, JAKMIP2, SIRT4, BTN2A1, LSG1, ANGPTL4,
CCT2, RAB33A, ADAM5, MCHR1, HIBCH, GNAT3, ST3GAL1, PKD1, UFC1, LILRB5, SON, CLCA1, SDC3, ACOT11, CRKL, RAD21L1, GABRB1, TUFM, CTSA, TNP2, ARHGAP25, KLRG1, ZNF702P, PARL, ST8SIA1,
VPS39, ZNF814, FNDC3B, PSMD2, RDH5, SMTN, FAM20B, TRPA1, CLK2, NHERF1, ITGA10, FBXO38, CA9, BSDC1, LRRFIP1, GRB7, JUN, NPHP4, ST13, TMSB15A, JAK1, ZNF675

Decreased expression (202):
SLC66A2, TTC27, RDH14, SNCA, SIRT5, TLR7, DYNLL1, SPIDR, PI3, ST7L, CDKL2, ARB2A, SLC41A3, SLC68A1, BRD3, CCDC69, CREB3L1, PTGES, GPR32, FOXN3, TNFSF4, MMD, STS, NR1D2, LIN7A,
F7, ALDH1A3, USP32, VAPA, POLA1, AIF1, GTF3A, MRPL57, AREL1, AFP, ALDH3A2, BABAM2, FGF21, USP46, PNPLA4, FGL1, DDX11, AIMP2, CILP, MLH3, IBA57, NUP155, PRELP, CHD1, UPK3A,
TRIM29, F11R, IL18R1, VWA8, HPD, ADGRE3, SLITRK5, TUSC2, TNP1, LYPD1, ADGRF1, AHSG, XRCC4, KRT5, IL15, DNAJB12, APOA2, NXPE3, ACTL7B, AP5S1, SERPINC1, TXNL1, PUDP, ACSBG2, NTAQ1,
PEAK1, THOC1, CLDN1, PNPO, WDR43, OR10H1, SLC27A2, TSPY1, SHLD2, AGL, SMAD2, ERAP1, DHRS7B, OCA2, PRM1, ALDH7A1, ABCC4, FBXL4, KCMF1, RAB33B, CDS2, ITGA2B, MCC, TMSB4Y, TNNT3,
PDGFA, SLC25A32, AGMAT, FKBP1B, MSMB, APOM, BICRAL, CDH6, RMDN1, BST2, REEP5, IFIT3, EBNA1BP2, SMYD2, PHF11, RB1, LST1, CCN5, NUDT4, CRISPLD2, PAH, LILRA4, THOC7, COX16, LILRB3,
RPP30, CHST15, MILR1, GLP1R, RFC3, DOCK5, GOLT1B, KRT16, EHD4, POMT2, BCAT2, GUCY1B1, IL36A, CCN3, CCDC6, INPP4B, ASGR1, GAMT, KCNIP2, C5orf22, RBBP8, OASL, SORBS1, SP4, TRIM37,
PRKG2, C2orf72, EBAG9, DKK1, HERC6, UCHL3, C5, PIEZO2, PRB3, CENPB, BEST1, SMAD3, SEH1L, TNFRSF14, BLK, BORA, H2AJ, GM2A, TYRP1, MBL1P, PARN, OPA3, RPH3A, TCTA, LY6D,
IZUMO4, C9orf40, OMD, GPR183, CPPED1, EED, METTL2B, PRKAA1, OAS2, AVPI1, DDX4, SACS, BMAL2, GNA15, ATP7A, HUNK, STK3, STAC, EGOT, SLC34A1, ALG5, TCEAL4, OR2H1, ASMTL, PLXNC1,
WNT8B, EGR1

Gene list: BRD-K67905771
